Organism: Homo sapiens
Source: Enrichr library LINCS L1000 Chem Pert
Set type: genes differentially expressed after treatment with a drug or compound
Resource: https://clue.io/

Up-regulated or higher (45):
DCLK1 CANT1 DPM2 PPIL2 SYNE2 GHR EAPP DYNC1LI1 UBR5 CDC14B MELK HSPA13 PTMA EBF2 BTF3P11 SLC37A4 ITGBL1 CLEC16A DICER1 ADAP2 EI24 DNAH3 LYRM1 CACNA1D AIMP2
IPO13 ANK2 CPNE6 CRY2 PTPRC ATXN2L NTRK2 NPRL3 PRCP CCDC59 CRTC3 PGRMC1 DNAJB12 COLGALT2 P4HTM HSPH1 IL22RA1 CLN8 CHD8 HEMK1

Down-regulated or lower (35):
AMPD2, PPP2R5D, CRBN, ATP2C1, HADH, DENND3, SNHG20, CLCNKB, CCNH, XPNPEP1, AGK, COL4A3, VIPAS39, CYCS, NPC1, INF2, GOLGA2, TSPAN6, FAM234B, ABCB8, NPY4R, FFAR2, BAHCC1, PLPP1, AAK1,
ACSL5, CCKAR, CREB1, GCAT, PRR5, CLINT1, KAT6A, AAGAB, MYO10, LDB3

Set: CPC004 VCAP 6H-sib 1893-10.0
